Organism: Homo sapiens
Source: Enrichr library LINCS L1000 Chem Pert
Set type: genes differentially expressed after treatment with a drug or compound
Resource: https://clue.io/

Up-regulated or higher (112):
- AASS (aminoadipate-semialdehyde synthase)
- ACO2 (aconitase 2)
- ADAMTS7 (ADAM metallopeptidase with thrombospondin type 1 motif 7)
- ADAMTS8 (ADAM metallopeptidase with thrombospondin type 1 motif 8)
- ADCYAP1 (adenylate cyclase activating polypeptide 1)
- ADH5 (alcohol dehydrogenase 5 (class III), chi polypeptide)
- AKIRIN2-AS1
- AKR1A1 (aldo-keto reductase family 1 member A1)
- ANGEL2 (angel homolog 2)
- APAF1 (apoptotic peptidase activating factor 1)
- ARHGAP19 (Rho GTPase activating protein 19)
- ATP6V0E1 (ATPase H+ transporting V0 subunit e1)
- BIN3-IT1 (BIN3 intronic transcript 1)
- BRD3OS (BRD3 opposite strand)
- CALU (calumenin)
- CAPN10 (calpain 10)
- CAPRIN1 (cell cycle associated protein 1)
- CDC42EP4 (CDC42 effector protein 4)
- CEP76 (centrosomal protein 76)
- CFH (complement factor H)
- CLCNKB (chloride voltage-gated channel Kb)
- CMAS (cytidine monophosphate N-acetylneuraminic acid synthetase)
- COL4A3 (collagen type IV alpha 3 chain)
- COPS7B (COP9 signalosome subunit 7B)
- COPS8 (COP9 signalosome subunit 8)
- CPD (carboxypeptidase D)
- CTNNAL1 (catenin alpha like 1)
- DCAF11 (DDB1 and CUL4 associated factor 11)
- DICER1 (dicer 1, ribonuclease III)
- DKFZP434A062 (uncharacterized LOC26102)
- DPF2 (double PHD fingers 2)
- DPYSL4 (dihydropyrimidinase like 4)
- DSG2 (desmoglein 2)
- DTNA (dystrobrevin alpha)
- EI24 (EI24 autophagy associated transmembrane protein)
- EIF5A (eukaryotic translation initiation factor 5A)
- FERMT2 (FERM domain containing kindlin 2)
- FOXC2 (forkhead box C2)
- GAPDH (glyceraldehyde-3-phosphate dehydrogenase)
- HAVCR1 (hepatitis A virus cellular receptor 1)
- HNRNPA3 (heterogeneous nuclear ribonucleoprotein A3)
- HTR5A (5-hydroxytryptamine receptor 5A)
- ID3 (inhibitor of DNA binding 3)
- ID4 (inhibitor of DNA binding 4)
- IFT81 (intraflagellar transport 81)
- IGF1R (insulin like growth factor 1 receptor)
- IL12A (interleukin 12A)
- IL16 (interleukin 16)
- INF2 (inverted formin 2)
- ING1 (inhibitor of growth family member 1)
- ITGB4 (integrin subunit beta 4)
- ITSN1 (intersectin 1)
- JUN (Jun proto-oncogene, AP-1 transcription factor subunit)
- KAZN (kazrin, periplakin interacting protein)
- KDM4A (lysine demethylase 4A)
- KIF22 (kinesin family member 22)
- KIRREL1 (kirre like nephrin family adhesion molecule 1)
- KLK13 (kallikrein related peptidase 13)
- KNG1 (kininogen 1)
- KRT8P12 (keratin 8 pseudogene 12)
- LMO4 (LIM domain only 4)
- LPGAT1 (lysophosphatidylglycerol acyltransferase 1)
- MAP2K2 (mitogen-activated protein kinase kinase 2)
- MAPRE3 (microtubule associated protein RP/EB family member 3)
- MARS1 (methionyl-tRNA synthetase 1)
- MPP3 (MAGUK p55 scaffold protein 3)
- MPZL1 (myelin protein zero like 1)
- MT1G (metallothionein 1G)
- MVB12B (multivesicular body subunit 12B)
- NCR3 (natural cytotoxicity triggering receptor 3)
- NFE2L1 (NFE2 like bZIP transcription factor 1)
- NOX4 (NADPH oxidase 4)
- NPAS2 (neuronal PAS domain protein 2)
- NPRL3 (NPR3 like, GATOR1 complex subunit)
- NR0B1 (nuclear receptor subfamily 0 group B member 1)
- NR0B2 (nuclear receptor subfamily 0 group B member 2)
- NR3C1 (nuclear receptor subfamily 3 group C member 1)
- NYX (nyctalopin)
- OAT (ornithine aminotransferase)
- PDE3B (phosphodiesterase 3B)
- PDGFRL (platelet derived growth factor receptor like)
- PIGF (phosphatidylinositol glycan anchor biosynthesis class F)
- PLCE1 (phospholipase C epsilon 1)
- PPFIBP2 (PPFIB scaffold protein 2)
- PPIA (peptidylprolyl isomerase A)
- PREPL (prolyl endopeptidase like)
- PRKCI (protein kinase C iota)
- PROS1 (protein S)
- PRPF18 (pre-mRNA processing factor 18)
- PTGES (prostaglandin E synthase)
- PTPN22 (protein tyrosine phosphatase non-receptor type 22)
- PTPRJ (protein tyrosine phosphatase receptor type J)
- RGS9 (regulator of G protein signaling 9)
- SASH3 (SAM and SH3 domain containing 3)
- TALDO1 (transaldolase 1)
- TANC2 (tetratricopeptide repeat, ankyrin repeat and coiled-coil containing 2)
- TAPBPL (TAP binding protein like)
- TBC1D1 (TBC1 domain family member 1)
- TDRD3 (tudor domain containing 3)
- TM9SF1 (transmembrane 9 superfamily member 1)
- TMEM165 (transmembrane protein 165)
- TNFRSF11B (TNF receptor superfamily member 11b)
- TOX4 (TOX high mobility group box family member 4)
- TRAM2 (translocation associated membrane protein 2)
- UCP3 (uncoupling protein 3)
- VCAM1 (vascular cell adhesion molecule 1)
- ZC3H7B (zinc finger CCCH-type containing 7B)
- ZNF132 (zinc finger protein 132)
- ZWILCH (zwilch kinetochore protein)
- ZWINT (ZW10 interacting kinetochore protein)
- ZXDB (zinc finger X-linked duplicated B)
- ZXDC (ZXD family zinc finger C)

Down-regulated or lower (78):
ADGRB1, ADRB2, AGL, AKR1C1, ALAD, APOC4, ARFRP1, ARHGEF2, ASGR2, ASXL2, ATOX1, ATP6V1D, BABAM2, BAHD1, BGN, BRF2, C10orf95, C2CD2, CACNB1, CASP10, CCDC33, CCL19, CD207, CD47, CD7,
CD86, CDC40, CDK19, CHD3, CHI3L1, CHRNG, CHST3, CIB2, CIRBP, CMPK1, CNTLN, CPNE3, CTNND1, CXCR3, CYP2D6, CYP3A43, DAXX, DCP1A, DICER1, DNASE1L1, DRD1, EED, ERBB3, ERG, ESRRA,
FAM215A, GATA3, GBE1, GFI1B, GNAS, GORASP2, HADH, IKBKB, KYAT3, MAP2K7, MAP3K12, NOP14-AS1, NR4A2, OPLAH, PLEKHH3, PLXNA1, PLXND1, PTMA, RETREG2, RFPL2, RFX5, SACK1E, SIKE1, SOX11, SPINK2,
STAT5B, TFDP1, ZNF862

Set: CPC008 MCF7 24H-BRD-K20492338-10.0
